Experiment: MYC MYC  VS WT MOUSE GSE55272 CREEDSID GENE 1817 UP
Species: Mus musculus (genes given as human orthologs)
Database: ChEA3 benchmark signatures
Content: genes that go up after a single transcription factor is knocked out, knocked down or overexpressed (GEO study)

Genes (235):
S100A9, CXCL13, CAMKMT, ITGB3BP, IER3, IGSF11, CABYR, LEAP2, BCL3, PCDH19, SMARCA5, MMD2, NQO1, TIPIN, PARD6G, FKBP5, ARPP19, MTNR1A, PPARG, CDKN1A, ARHGEF37, THEMIS, DDC, RNGTT, SPP1,
SAA3P, IL4, OPCML, BTC, SLC13A3, MT1A, GEM, NDUFAF2, RNF183, OSBPL3, CST7, LPIN1, ANXA5, MDP1, PIK3R3, RSAD2, PRLR, IRAK3, MAP3K13, GPAT3, MFSD2A, HYCC1, SFRP5, SCIN, RDH16,
MS4A7, CCL3, SLC8A1, GLOD5, GPX6, BBS4, SLX4IP, MVD, ICAM1, CASP1, ACSS3, RGS13, CIDEA, ARHGEF9, A4GNT, TUBA8, GSTM2, BET1, TSKU, TOX, SPON2, LRATD2, UBE2U, ORM2, PLTP,
BCAM, TBC1D25, CDHR2, CYP8B1, ACOT2, DBF4, MOGAT1, GNGT1, CCR8, GAN, HCLS1, CCDC122, SPIN4, LCN2, PLIN4, OLIG1, ZFP42, SLC17A8, MTHFD2, OMD, SYCP3, MIR128-1, SLC35F2, ISL1, IL21,
MT2A, IGHM, MYBL1, ACTR3B, UCK1, CIDEC, TMC5, NUDT10, FMR1NB, LACC1, TYW5, FITM1, CD36, PROCA1, MBD1, LGALS1, STK38L, TRAT1, MOXD1, DAAM2, FLOT1, FKBP1B, MIR27B, PGRMC2, GSTA1,
MAPRE1, TLR5, MRAP, CRAT, SLC25A21, CTSK, GPR65, MIR410, TBC1D7, TUBB2A, SCGB3A2, STAP1, SULT1E1, RGCC, PLK3, SLC16A5, LRTM1, NXPE2, SLC13A5, NTRK2, GPRC5B, PPP1R3B, GPAM, BHMT, LIPG,
SCARA5, ACOT4, POLR2D, SLC22A7, AQP8, TUBB4A, CNGA1, CD28, CD14, ARL10, GNA14, FAM53B, NAT1, GNAI1, SAMD12, REC114, SLC10A6, SNORA75, PVT1, STEAP4, ELOVL6, LGI1, GAL3ST1, RCAN2, MPTX1,
VNN1, CREB3L1, SAA2, THRSP, FBXO25, ALPK1, RBM11, PDK4, PEX11A, TMEM98, CWC27, TUBGCP5, CHEK2, ACYP2, TREH, ME1, PRRG3, TRIM13, PRTN3, TCEAL8, TFRC, TCEAL5, TSC22D1, NT5E, PGD,
FBXL21P, TFCP2L1, SOBP, ROBO1, SLC15A5, SLC22A3, NECTIN1, GML, SLC25A19, TMIE, GPRASP3, TLR2, TEX12, CCR2, GTF2E1, TSPYL4, ABCD2, DNAJC12, TENM3, NUP93, TJP3, MID1, PPP1R10, CHEK1, MGP,
RAET1E, SLC45A3, EXTL1, AOAH, SLC22A15, RCAN1, CXCL1, S100A8, PLGRKT, APOA4
